Gene set: CPC009 A549 6H-vorinostat-10.0
Species: Homo sapiens
Database: Enrichr library LINCS L1000 Chem Pert
Set type: genes differentially expressed after treatment with a drug or compound
Resource: https://clue.io/

Up-regulated or higher (174):
BNIP3, BBIP1, DDX42, MEST, CCDC59, AQP4, CRH, COL6A3, ARHGAP28, CUL4B, APAF1, CIAPIN1, NUDCD3, VWA7, APOE, BMP10, PLPBP, EMG1, BAIAP2, EPOR, H2AX, HSPH1, CCL8, GRTP1, GYPA,
DST, HESX1, DPT, GINS3, AGPAT1, CD2AP, ANXA11, COL1A1, ALAS1, ITGA4, CHRDL1, BAX, EXOC7, CAMK2B, CORO1A, COPS8, ANKRA2, NR0B2, CNPPD1, APBA1, CLASP2, FAM53B, CALCRL, EIF3B, PRKCQ,
NOTCH1, COPS7B, RETREG2, NSG2, FBXL12, DNASE1L3, ACOX3, CCKBR, SOS2, BHMT2, CCNA2, ALG8, ELK1, CACNA1F, NOP14-AS1, REX1BD, MCOLN1, VCAM1, SLC14A2, CCNA1, DNMT3L, LSM14A, CLEC16A, ACSBG2, CFH,
BMERB1, MELK, CREG1, CPN2, TCF20, TAOK2, TAF7L, KCNQ1, AURKA, HOMER3, C2CD2L, CDKN2A, NAXD, CRISP1, CD164, ANGEL2, HIGD1B, CS, TRIB3, CLDN15, F7, IFT81, NRF1, CA12, TAF9B,
CD8B, MPIG6B, CDS2, CACNB2, C3orf36, DNAH3, IFI44L, RAB3GAP2, ELP4, GNB5, AVEN, FBN1, ACKR4, GHR, IGHM, FOSL2, ATP6V0A2, HTR5A, KIF18B, C1orf35, CNOT3, BUB1, AKR1C2, ETV2, ADRA1A,
NPRL3, DGCR8, CACNA1D, NPTN, ACAT2, TCP11L1, CCDC144A, ARID1A, ZC3H7B, TEDC2, COL18A1, EIF2D, DPM2, CAPN9, CNOT8, P4HTM, CEP72, CARD8, ARIH1, ZNF586, PLS1, CYP2E1, EEA1, FGF8, GTF2H3,
AMACR, MACROH2A1, FBXO24, ETAA1, ITSN1, COPZ2, FOXN3, F10, NR0B1, BIRC2, MAP3K4, CYP2A7, CYP51A1, GADD45A, FRS2, GULP1, OLFML2B, APBB2, DHRS12, NPY, C11orf71, IFT74, HMOX2, ADCYAP1

Down-regulated or lower (131):
AASDHPPT, ABCF2, ACO1, ACTR2, AGK, AIMP2, AKR1A1, ALDOB, ALX3, ANKRD12, APBB2, ARHGAP25, ARID5B, ARL2BP, ARL3, ASGR1, ASMT, ATP2A3, ATP2C1, AURKA, B3GALT1, BAHCC1, BHLHE40, BIN1, BMP4,
BMP6, BNC2, BTBD8, C11ORF48, CACNA1I, CASKIN2, CASP3, CBS, CCDC81, CCDC88A, CCL18, CCL5, CCNP, CD81, CDHR1, CDK5RAP3, CDKN1C, CDV3, CDX1, CHD3, CISD1, CLN3, CLN8, COMT, COPZ1,
CRB1, CRHR2, CROCCP3, CRYBB1, CSN1S1, CTNS, CYFIP2, CYSLTR2, DAXX, DDR2, DMAC2L, DNAJC4, DOCK6, EHMT1, ELF5, EP300, ERGIC3, ERLIN1, EYA2, FAM120A, FBXO11, FBXW10B, FDFT1, FGFR2, FHL2,
GABRR2, GAL, GNA11, GNPDA1, GTF2H5, H2AC8, HFE, HLA-DMA, HLA-DRA, IGF2R, IKBKB, IL4R, INHBE, IPO7, JMJD6, KCND3, KCTD5, KYAT3, LINC01565, LOC100170939, LOC1720, LPGAT1, MAPKAPK2, METRN, METTL4,
MISP, MPP3, MTCL1, MYO1F, NOC2L, NUSAP1, PPM1H, PREPL, PRR15L, PUS7L, RAC2, RECK, RFX5, RPAP1, SFN, SGF29, SH3BP5, SNHG20, TLE6, TMCO1, TMEM258, TMPRSS3, TP53BP1, TRIO, TSKU,
TSPAN6, TUBB6, USP14, VPS72, XBP1, ZNF148
